GSE168596_2_v_3_adiponectin_mouse
Mus musculus (genes given as human orthologs), Harmonizome dataset RummaGEO Drug Perturbation Signatures

liver wt strain c57bl/6 wild type gender male age post natal day vs adipocyte ko strain c57bl/6 adipocytes specific trib1 gender male age post natal day (RummaGEO, )

Study: GSE168596
Link: https://rummageo.com/term-search?q=GSE168596
Set type: drug perturbation
Association: gene-drug perturbation associations by differential expression of gene following drug perturbation
Measurement: gene expression by RNA-seq

Increased expression (805):
AAK1 ABCC1 ABCC5 ABCD2 ABHD12 ABHD5 ACO2 ACOT9 ACP5 ACTA1 ACTN4 ACTR1A ACVR1C ACYP2 ADAMTS1 ADAMTS9 ADIG ADIPOR2 ADISSP ADRA1D ADRB3 AFF1 AGFG1 AGPAT1 AGPS
AGTPBP1 AHCYL2 AIFM2 AKAP7 AKR1B1 AKTIP ALDOA ALKAL2 AMOTL1 ANAPC1 ANAPC4 ANK2 ANKEF1 ANKRD13A ANKRD40 ANKRD44 ANO10 ANO6 ANXA1 ANXA2 ANXA5 ANXA6 AOC3 AP3S1 APCDD1
APLP2 APMAP APOL6 APP APPBP2 AQP7 ARHGAP1 ARHGAP31 ARHGDIA ARHGEF28 ARL2BP ARL8B ARMCX5 ARPC1B ART3 ASPH ATF3 ATG10 ATL3 ATOH1 ATP1B3 ATP2B4 ATP6V1A ATP6V1C2 ATP9A
ATPAF2 AUH AURKAIP1 AUTS2 B3GALT2 B3GLCT BAG1 BAG3 BAIAP2L2 BBLN BCAP31 BCKDK BCL2L10 BCL2L13 BCL2L2 BCL7B BNIP3L BRD2 BSCL2 BTBD1 BTBD10 BTG1 C1QTNF12 C9orf72 CA3
CA5B CACNA2D1 CACNG7 CALCA CALM1 CAMK1 CAMK2D CAMSAP2 CAPN2 CAPNS1 CAST CASTOR2 CAV1 CAV2 CAVIN1 CAVIN2 CBLB CCDC3 CCDC50 CCDC69 CCDC71L CCDC80 CCDC85A CCDC88A CCND2
CCND3 CCNG1 CD151 CD164 CD274 CD320 CD36 CD63 CD99L2 CDC27 CDC42 CDC45 CDK14 CDK16 CDKL2 CDKN2C CDNF CDSN CELF2 CELSR2 CEP104 CEP120 CEP170 CEP20 CERS4
CERS5 CFAP410 CGNL1 CHCHD6 CHML CHMP4B CHP1 CHPT1 CHST1 CHST11 CHST12 CIB2 CIDEC CIMAP1C CLMP CLSTN3 CNNM2 CNTLN COL4A1 COL4A2 COMMD10 COQ6 CPA3 CPD CPNE2
CPNE8 CREBRF CRTAP CS CSF3 CSRNP1 CTBP1 CTBP2 CTDSPL CTPS1 CTPS2 CTR9 CTSB CTSD CUX1 CYRIA DAXX DCAF4 DDA1 DDHD2 DDX27 DENND5A DERL1 DGAT1 DGKD
DHRS7B DHX32 DLAT DLC1 DMTN DNAAF9 DNAJB1 DOCK7 DOLK DRAM1 DROSHA DSE DTNBP1 DUSP15 EBF1 ECHDC1 EFCAB14 EFR3A EGR4 EHD1 EHD2 EIF2AK2 EIF4E3 EIF4EBP1 ELAVL2
ELMOD2 ELOVL4 EMC2 EMX2 ENDOU ENTPD6 EPB41L1 EPB41L2 ERMP1 ESYT1 ESYT2 EVI5L EXOC6B EXTL3 FABP4 FAM13A FAM20B FAM241A FAR1 FBH1 FBXL4 FBXL5 FBXO28 FBXO45 FBXW8
FFAR2 FFAR4 FGF13 FGF2 FGFR1 FGFRL1 FHL1 FITM2 FKBP1A FKBP9 FLOT1 FLOT2 FNBP1 FOSL2 FRAT2 FRY FSD2 FUNDC2 FZD5 G6PC3 G6PD GAB2 GALC GALNT1 GALNT2
GARIN4 GARRE1 GARS1 GDA GDF5 GFPT1 GGA2 GID4 GINM1 GLB1L2 GLRA1 GLS GLTP GNAI1 GNB1 GNB5 GNG2 GNPAT GNPDA2 GNPTAB GOLPH3L GPRIN1 GPX4 GRB10 GRINA
GRK5 GSN GYG1 GYS1 HAPLN3 HCN4 HDAC1 HEATR5B HEPH HIP1 HIPK3 HMGN3 HMOX1 HOXA10 HOXC10 HOXC8 HOXC9 HPRT1 HSDL2 HSP90AA1 HSPA12A HSPA2 HSPG2 HTRA3 HYCC1
ID3 IDH3A IDH3G IER2 IER3 IER5 IFI27L2 IFNGR1 ILK IMMT IMPACT INHBB INPP5A INTS10 IPO9 IQGAP1 IRAK1BP1 IRAK3 IRF1 ITGA6 ITGA7 ITGB1BP1 ITIH5 JAG1 JAK2
JARID2 JUND KCNB1 KCNC2 KCNK3 KCNS3 KCTD12 KCTD17 KCTD3 KDSR KIAA0040 KIAA0232 KIF13A KIF5B KIFAP3 KLF4 KLF6 KLHL2 KLHL22 KLHL7 KRT36 LAMA4 LAMB1 LAMC1 LAPTM4B
LCTL LDAF1 LDHB LGALS1 LGALS3 LHFPL2 LIPE LIX1L LMAN2L LMNA LMO4 LNPEP LOX LPL LRRC36 LRRC39 LRRC58 LRRC59 LRRC8B LRRK2 LTBP3 LTC4S LYNX1 MACO1 MAN2A2
MAOA MAP1LC3A MAP4K4 MAPK6 MAPRE1 MAPRE2 MARCHF5 MATN2 MC2R MCAM MCPH1 MCUR1 MDH2 ME2 MED13L MED9 METTL24 MFGE8 MFN2 MFNG MFSD8 MGLL MGST2 MGST3 MICAL3
MID2 MLEC MMD MME MMGT1 MORC4 MOSPD1 MPP2 MPP7 MRAP MRPS6 MSANTD3 MSN MSRB3 MTA3 MTHFD2L MTMR6 MVB12B MXD1 MYADM MYL1 MYL6 MYO1C MYO5A NAAA
NAP1L4 NAPEPLD NATD1 NAV3 NBEA NCOA1 NEDD4 NEK9 NET1 NF2 NFE2L1 NFKBIZ NID1 NIPSNAP2 NLN NOL3 NPC2 NPDC1 NPEPPS NPTN NRAS NRDC NTRK2 NUDT18 NUDT4
NUP188 NUPR1 NUS1 OPN3 ORC2 ORC3 ORMDL3 OSBPL11 OSMR OSR2 OTOP1 OXCT1 P2RX6 PACS1 PAFAH1B2 PAK2 PALM PANK3 PAPSS1 PAQR4 PARP3 PARVA PCDH19 PCDHB15 PDE1A
PDE3B PDHA1 PDHX PDPK1 PDZD2 PEX13 PEX19 PEX3 PFKP PGD PGRMC2 PHKB PHLDB1 PHLPP2 PI4KA PICALM PIEZO1 PIK3CB PITPNM1 PKM PKN1 PLA2G2E PLAAT3 PLAAT5 PLAGL1
PLCB1 PLCD1 PLEKHA1 PLP2 PLPP6 PLXNA1 PNP PNPLA2 POGK POLN POLR3GL PON3 PPARD PPARG PPIC PPIP5K1 PPM1A PPM1M PPP1R15A PPP1R9B PPP2R1A PPP2R1B PPP2R2A PPP2R5A PPP2R5D
PREX2 PRKAA1 PRKACA PRKAR2B PRKCI PRKD1 PRKX PRMT5 PRNP PROCA1 PRRG3 PRRX1 PRXL2A PRXL2B PSAT1 PSPH PTPA PTPN11 PTPN14 PTPRM PURB PXDN PYGB PYGO1 QKI
RAB34 RAB3D RAB3GAP2 RAD51D RALGAPA1 RALGAPB RALGDS RASA3 RAVER2 RB1 RBMS2 RBMS3 RCBTB2 REEP5 RELB RERE RET RGCC RGMB RGS19 RGS7 RHBDL3 RHOA RHOB RHOF
RHOQ RNASEL RNF11 RNF144A RNF150 RPE RPS27A RPS6KA3 RRAGC RRAS RRM2B RSU1 RTN3 RTN4 S100A11 SAV1 SCCPDH SCN7A SCOC SEC14L1 SECISBP2L SELENON SESTD1 SETD7 SFR1
SGCB SGCD SGCE SGK1 SGTA SH2B2 SH3GLB1 SH3GLB2 SH3KBP1 SHISA5 SHOX2 SIK2 SIX1 SLC12A2 SLC13A4 SLC18B1 SLC22A17 SLC22A4 SLC24A3 SLC25A19 SLC25A35 SLC25A36 SLC25A4 SLC27A1 SLC29A3
SLC2A12 SLC2A4 SLC35B4 SLC43A1 SLC44A3 SLC48A1 SLC4A7 SLC5A3 SLC66A3 SLC7A10 SLC7A6 SLC9A6 SLC9D1 SMIM36 SMO SMOC1 SMURF1 SNRK SNX10 SNX12 SNX17 SOCS1 SOCS3 SOD3 SORBS1
SORT1 SPACA1 SPAG9 SPARC SPATA6 SPECC1L SPG21 SPIRE1 SPRY2 SPTBN1 SRGAP1 SS18 SSPN ST3GAL2 STAM2 STIM1 STK17B STK39 STRIP2 STRN STT3B STX12 STX18 STX6 STX7
SULF2 SUN1 SYAP1 SYDE1 SYNCRIP SYNRG SYT12 TACC1 TACC2 TAF9B TALDO1 TANC1 TANK TBC1D19 TBC1D20 TBC1D4 TBX15 TCAF1 TCAF2 TCF12 TECPR1 TENT5A TGM2 THRA TIMM50
TKT TLN2 TLR4 TMBIM1 TMED3 TMED8 TMEFF1 TMEM109 TMEM120A TMEM120B TMEM182 TMEM192 TMEM216 TMEM43 TMEM45B TMEM50B TMEM65 TMEM86A TNFAIP8 TNIP1 TRAPPC6B TRAPPC9 TRIB1 TRIM16 TRIM29
TRIM35 TRIM44 TRIM67 TRIM68 TSC22D2 TSG101 TSHR TSPAN14 TSPAN15 TSPAN3 TSPAN7 TSPO TTC28 TTC7B TTC8 TUBA1B TWIST2 UAP1 UBL3 UCK2 UCP3 UST UTRN VAMP3 VAT1L
VEGFB VIM VKORC1L1 VLDLR VPS26A VPS4A VPS8 VSIR WDR6 WIPI1 WLS WWC2 WWTR1 XXYLT1 YBX3 YPEL5 YWHAB YWHAG YWHAH YWHAQ ZBTB4 ZBTB47 ZC3H12A ZEB2 ZFAND2A
ZFYVE16 ZNF106 ZNF503 ZNF703 ZWINT

Decreased expression (981):
CRYM WIPF3 ABTB1 TRAM1 ZBTB48 CPOX NDUFAF6 GALM PSEN2 DEPDC7 HNF4A RPL3 TTC6 PGCKA1 MYRF TACR1 ZKSCAN7 KLHL3 PHACTR4 HES6 INHBC FAM20A IKBKE TPRKB TFPI2
ITIH4 HOGA1 CSRP3 AADAC ATP5MC1 LRP4 PLXNB2 NR1I2 PAH CACNA1D ADI1 C1orf210 BAAT SGPP1 C3orf22 ANGPTL3 HGFAC SCYL3 OAT BDH1 PLEKHA5 SLC40A1 XKR9 DNA2 OTULIN
KLKB1 CYP27A1 BHMT2 SMARCD2 LMAN1 KHK LZTS3 AQP4 ADH7 TMEM25 GLUD1 DNAJB11 SERPINF1 STARD10 TOR1A WWC1 STON2 METTL17 FAAH CMAS TKFC SPPL2A HGD KLC4 ABCC6
RIDA THNSL2 DNMBP PKDREJ HCRTR2 ASPDH PDE6C SHANK2 TRABD IMPA1 AHCY EIF4EBP3 MRI1 RAPH1 ADRA1B DTNB SMAD9 DAP ATOH8 LACTB2 FADS1 TMEM176B SHARPIN PLK5 ZDHHC6
SPINT2 RTKN SLC16A2 TPK1 KNG1 ADK GOLT1A SLC46A1 CSRP2 SLC17A2 ANG C5orf34 ATP1A1 CYP8B1 KYAT3 CBLC TM7SF2 ELK4 SRD5A2 GCH1 ADH5 MBL2 C22orf39 DECR2 LHPP
ZDHHC12 SDC4 HABP4 HJV PALS2 ZKSCAN1 P2RY4 FABP2 CLCN2 PTGES3 CABCOCO1 HOOK1 L2HGDH SEMA4G UGT3A1 PRKD3 GOT2 CADM1 CYP2F1 PLPBP MCTP2 SLC35E3 PTPN3 TMEM205 SPTBN2
MTSS1 ROR1 HNF1A APOA5 ESRP2 MSRA ABHD18 FAABTP MLYCD GPR39 STBD1 DSG2 SEC14L2 STAP2 SLC30A10 IL1RAP RIPOR3 FHIP2A PNKD DNASE1L3 NR1H4 GPR12 TMEM37 PCSK4 NUFIP1
CDHR5 TMEM97 TSPAN31 KYAT1 ALDH7A1 SCNN1A GLO1 PTGDS HMGCL GAS1 HSD17B7 TMEM82 TFR2 DHTKD1 ACAA2 TJP3 APOH ORMDL2 AP3M1 ARF5 ETNK2 PCYT2 MIF FAM187B GJB1
ZCCHC8 HYKK HAO1 ACOX2 C1RL PSD3 EPN1 CDC50B PPFIBP2 NAV2 THPO BST2 CLEC4F COLEC10 VTN SEBOX SERPINA10 NOTUM TERT TMEM132E TM4SF4 SNX24 TTR SH3D19 ELAPOR1
TTPA PROB1 GPX1 MINDY3 TCEA3 AQP11 ANGPTL6 CCNF PERP EPHA7 TCF21 SCRN2 RHOD MYO1E OR52H1 MARVELD2 REEP6 ARHGEF19 CRIP2 BCO2 LAP3 PDIA5 P4HB HAMP MYO5B
RTP3 EPB41L4B NIT1 SLC26A1 TIMM8A RSPO3 ECHDC2 IYD SOX12 RGL3 ANKRD33B MSRB1 ARHGEF5 AMDHD1 IGSF5 CDH2 SMAP2 LHFPL1 DDAH1 TMEM150A IRF6 APOE TNFRSF11B APOA1 NGEF
SUDS3 NAA80 BCCIP LSM2 SULT1B1 SLC35D1 EPB41L5 PPIP5K2 AKR7A2 ELMO3 OLFM3 AOPEP MKRN2OS ANK3 AGXT2 SERINC2 NR2F2 CWF19L1 SERPINC1 INPP5B MTTP FTCD TLE2 CA8 TLE5
PXYLP1 GRHPR FMO5 GSTK1 ADAMTS13 RNF103 JOSD2 SLC23A2 HERPUD1 UROC1 GCNT4 MREG SLCO2B1 CBS ASGR2 CCDC171 TSTD1 RELN SLC35D2 C2orf72 SPC24 FDPS RARRES2 PEMT RAPGEF4
CECR2 BRAP FGD6 DDI2 MACROH2A1 SSTR2 APOC1 PAFAH2 ATP13A1 SDR9C7 COLEC11 KRT18 MAPK15 EFHD2 PPP1R1B KIF26B WBP1L SERPINA7 CCDC28A IGSF23 PROZ PLG PECR STRBP PLA2G12B
SRRM4 PSMA4 SLC67A1 TTC39C DMAC2 RASSF7 CP ASIC5 CHD3 PCSK9 HAND2 SUGCT SIRT3 CRB3 GSTT1 AKR1D1 ONECUT2 REPIN1 TBX20 HARBI1 NQO2 CPB2 MTIF3 FOXA2 HMCN2
FASTKD1 OCLN SAR1B HACD3 HSD17B2 GLT1D1 NOSTRIN RGN TMEM183A F7 MASP2 LURAP1L PPP4R3A CEBPE APOA4 ECHDC3 RUNDC3A SGPP2 NAGS NIT2 UGP2 CTSH RNF169 TDO2 SARDH
ZNF445 FETUB BPHL CPA6 GCGR HABP2 PTER ZFHX2 LRIT1 ACSL5 IGFBP4 EPHA1 UTP3 MYO1B GRPEL2 SLC35E2B HOOK2 DDC BBOX1 ST6GALNAC6 SFTPD ESD GCDH TMPRSS2 SLC19A2
NEB MRPL52 NECTIN1 AMACR RNF128 HYAL1 TMEM102 CMTM8 APRT PRODH2 HRG SHROOM1 SAT2 SHFL C8G KHNYN DNAJC25 MEIOB STK4 SPRN SLC39A4 UTP14A GSDMD ERP44 SLC66A2
IL22RA1 C2orf68 ACAA1 LACTB IL18 HOPX TMIE ACSM1 NHSL3 ABCB11 VAMP8 C11orf24 METTL26 UBE2U NDFIP1 PCTP FAM234B SLC10A1 CYP2R1 ALDH9A1 SIRT7 SCLY GIMD1 ADH1C ABCB7
AQP9 EBP SLC25A15 PGLYRP2 CAMK2N1 GALT SLC17A4 SORBS2 MAP3K21 LGALS8 CFAP20 RNASE4 FGGY RAB17 TLCD4 TBCEL SLC18A1 DSC2 NSMCE3 PPIB IQGAP2 INHBE CPN1 LAMA1 SLC46A3
PRR14 LIN7A LPIN2 GCK URAD FAM25A CLDN2 HDAC11 HMGCS2 BLOC1S2 ABHD17C EDEM2 SOAT2 SLC39A14 ACY3 SHROOM2 SYNGR2 PROC SDC2 DFFA SOWAHB ALB APOF OCIAD2 RAB4A
LRIT2 DCDC2 ERRFI1 CHAC2 SELENOP AK4 CGN VKORC1 CAPN8 KDF1 MADD HOMER2 APOC4 LRAT BID SLC31A1 CLEC1B EEFSEC NKX2-6 CREG1 HJURP ADH4 DQX1 ATP11C CENPL
C2CD2 SLC25A13 PLET1 GPLD1 FAM47E TMEM176A ASL BMP10 C11orf52 DPYD TP53 PDZK1 ANKZF1 GATA4 TMEM86B LCAT MTNR1A C8B EVA1A MTHFS PDE4C SC5D CYP4V2 PM20D1 DERL2
KMO BRD3 ETHE1 MPV17L EPHX1 CTH ALDH8A1 TMEM144 ZNF23 PRSS8 MKX PGPEP1 CIB1 DCAF11 DPYS PRPSAP1 MCFD2 IP6K2 SERPINA6 LHX2 MMP15 SMLR1 PKHD1 GNPNAT1 PFDN2
MIGA1 BNIP1 ALAS2 HYAL2 GRAMD1C NADSYN1 LEAP2 SFT2D1 DUSP12 DNASE2B ACOT12 ATP1B1 PIPOX LECT2 GJB2 AVPI1 PRDX1 NR6A1 MYLK F10 NLRP6 HMGCR PLEKHA8 NLRP12 ZDHHC9
PHLDB3 FNDC4 ERN1 IGFBP2 CHUK PRODH PCBD1 HSD17B13 SLC17A3 DNASE2 RDH5 DCXR GPATCH4 SLC6A16 EMILIN1 HNF1B NMRK1 PRKCZ PANK1 GRB7 A1CF CDC14B ARHGEF26 ACBD5 BMP1
SLC37A4 SALL2 MOB3B ZFPM1 AARS1 HPN MCC ZNF691 SLC27A2 NECAB1 C8A DHFR ERG28 PCGF6 EXOSC7 ABAT HPD SORD HSD3B7 HSD17B11 SERPIND1 AFM AFP RUFY3 CPT1A
SMIM22 ART4 KCNC3 DDT SLC66A1 PEX11G THOC5 TK1 AZGP1 ANXA13 ODAD3 N4BP2 SLC27A5 SLC25A47 IGSF11 DUS1L AADAT CHN2 FGFR4 SLC29A1 ELOVL5 HSBP1L1 CAMSAP3 MPZL3 PRELID1
GALK1 H1-0 GGT6 NAPRT ABHD3 FADS6 ABCC3 PLA1A INMT ENPP1 EPOP ALG11 FBXW9 NIPSNAP1 OS9 SEC16B TIGD5 FAHD1 NRN1 APEH CCT8 FGF1 AMBP HAAO LSM6
GCHFR GLTPD2 CNN3 DSPP MAB21L2 DCTPP1 VTCN1 ZNF629 CLU GYS2 ZNF444 PHYH GCLM SELENOO LSR RP9 CARD6 NADK2 F12 CXXC5 ADCK5 PCSK7 FADS2 PROX1 HAGH
F13B SLCO2A1 XYLB PON1 OAF CLDN3 SHMT2 MGAM TTC39B RANBP10 TEDC2 MN1 TMT1B HEBP1 SRD5A1 KLF12 RNF43 STAB2 QDPR ZNF750 TGFA C1orf174 APOC2 TYMP STARD5
ALDOB OTC RERG AFMID TM6SF2 PNPO ACER3 BMP5 CA14 CREB3L3 MRPL15 SUOX FPGS WFDC1 ANPEP ME3 SCP2 SHPK AHSG IKBKB FURIN MTHFD1 IRF3 PRDX4 OIT3
CD82 ZNF623 PEX39 AASS SLX9 WNK4 CFH ECI2 SLC10A5 FABP7 FN3K POU2AF2 UPP2 SLC35F2 ERBB3 PRG4 SLC25A42 FAM20C LARP4B DENND5B GLYCTK KCNAB2 B4GALNT1 ACSF2 NNT
CCS CLEC4G ABCG2 LGALS9 GSS PDCD11 MTCP1 SLC5A1 SEPHS2 NANP GCAT CEP85 RRM2 AGMAT TMBIM6 NBR1 KPNA2 SLC38A4 GEMIN2 CANT1 FDXR DNAJC22 PCBP4 INSC TMEM219
GGACT GPX6 SPRYD4 PHLDB2 MAGIX SLC33A1 RABL3 PLLP SERPINF2 SLC2A9 LRRC3 TBC1D10A BAIAP2L1 PSMG3 UBE2L6 CCDC30 ABCC2 PACSIN3 TOR2A ACSM3 BIK STARD4 COA4 GC HSD17B6
GRTP1 SH3BGRL2 QPRT AUP1 TRMT112 RCBTB1 RCL1 R3HDML PGRMC1 AVPR1A COL18A1 KDELR2 CIMIP3 HS6ST1 EXPH5 SHMT1 ASPSCR1 CAMK2B MTARC2 SLC25A23 NINJ1 CRCP IDO2 AGT C1orf50
DMGDH CABLES2 NEU2 PROSER2 FOXA3 ANKS4B CROT FAH ABCG5 IKBKG FAM131C PLEKHA6 SLC17A1 KLF1 TTC36 APOC3 MIIP ABHD14B HINT1 ST3GAL5 ZNF707 SYT1 NOX4 ABCC9 ABCG8
DERA PIGR EBPL FTL PYROXD2 AMT SLC6A9 WDTC1 GDF2 TPMT ASPG LIPC KYNU TMPRSS6 ACSM5 CCDC141 UPB1 NHERF1 APCS ERO1B RBP4 GNE VWCE ENPP3 FOXA1
KALRN SERINC5 CDK18 ALDH1L1 ALDH16A1 CNPPD1 TREM2 MASP1 HSP90B1 RFX4 GAMT SETDB1 SCO2 SLC2A2 F9 CIDEB MVB12A SHTN1 ERC2 PDIA3 ACY1 NOXA1 KRT8 TPD52L1 NR5A2
FHAD1 PXMP2 INPP4A NECTIN3 PDILT SCRN3
